Organism: Homo sapiens
Source: Enrichr library LINCS L1000 Chem Pert
Set type: genes differentially expressed after treatment with a drug or compound
Resource: https://clue.io/

Up-regulated or higher (58):
NPTX1, SNAI2, NFKB2, IGSF3, SYT1, SYNE2, ADH1B, HBP1, KIF5C, CXCL12, PLEC, HMOX1, DSP, STX1A, RBKS, RPS11, CTH, TFAP2A, EPAS1, VCAN, DCLK1, KDM5B, SNAP25, PHLDA1, NBPF10,
CBLB, BASP1, ZNF217, TSC22D3, TFPI2, SV2B, GATA3, CCNG2, CFD, PDCD4, HLA-DPB1, TRIM29, FLNA, NRP1, CITED2, AHNAK2, CYTH1, PDE4D, CDKN1B, JAG1, DKK1, TSPYL5, CHIC2, FOLR1, L1CAM,
TFPI, MARCKS, GULP1, MT1M, JADE2, SST, CCK, ANXA1

Down-regulated or lower (37):
- PTP4A3 (protein tyrosine phosphatase 4A3)
- SKP2 (S-phase kinase associated protein 2)
- HSPA1A (heat shock protein family A (Hsp70) member 1A)
- KRT23 (keratin 23)
- TACSTD2 (tumor associated calcium signal transducer 2)
- ADM (adrenomedullin)
- FBXO21 (F-box protein 21)
- CEACAM6 (CEA cell adhesion molecule 6)
- AGT (angiotensinogen)
- GATM (glycine amidinotransferase)
- RPIA (ribose 5-phosphate isomerase A)
- MMP12 (matrix metallopeptidase 12)
- MCAM (melanoma cell adhesion molecule)
- MZB1 (marginal zone B and B1 cell specific protein)
- SMCO4 (single-pass membrane protein with coiled-coil domains 4)
- SERPINE2 (serpin family E member 2)
- BEX4 (brain expressed X-linked 4)
- IGFBP5 (insulin like growth factor binding protein 5)
- G0S2 (G0/G1 switch 2)
- WFDC2 (WAP four-disulfide core domain 2)
- SPAG4 (sperm associated antigen 4)
- CHN2 (chimerin 2)
- IGLV3-19 (immunoglobulin lambda variable 3-19)
- CEACAM5 (CEA cell adhesion molecule 5)
- ABLIM1 (actin binding LIM protein 1)
- LEF1 (lymphoid enhancer binding factor 1)
- SLC7A11 (solute carrier family 7 member 11)
- METTL3 (methyltransferase 3, N6-adenosine-methyltransferase complex catalytic subunit)
- SFN (stratifin)
- CCNE2 (cyclin E2)
- TF (transferrin)
- EPHA3 (EPH receptor A3)
- ITGAE (integrin subunit alpha E)
- CD200 (CD200 molecule)
- FHL1 (four and a half LIM domains 1)
- LRP4 (LDL receptor related protein 4)
- CDC25A (cell division cycle 25A)

Gene list: LJP006 MCF10A 3H-torin-1-0.37
